Set: Zfp322a KD mouse GSE45139 sample 1709
Species: Mus musculus
Database: Enrichr library Gene Perturbations from GEO
Study: GSE45139
Set type: genes differentially expressed after knockdown, knockout, mutation or overexpression of the named gene
Resource: http://www.ncbi.nlm.nih.gov/geo/

Up-regulated or higher (395):
1700091H14Rik, Irx5, Bbs1, Naalad2, Yod1, Ift70b, Gm7969, Chuk, Edem1, Ajuba, 2810043O03Rik, LOC100504708, Cdh2, Msx2, Foxa1, Slc36a4, Ddit3, Rnf128, Zfp711, Nxt2, Ythdf3, Stox1, Krtap4-13, Gorab, Ccdc126,
Mpc1, Yy2, Cpeb1, Tchh, C130051F05Rik, Wls, Chac2, Jun, Cd24a, Galnt7, Fam124a, Ccdc85a, Lgals3, Dpp4, Nupr1, Lgalsl, Abhd3, Zfp51, Kdm3a, Bet1, Nr0b1, Lrp12, Zfp868, Jag1, Mfsd1,
AK129341, Hspa4l, 2610005L07Rik, Nfkbia, Siah1b, D030056L22Rik, Hmgn5, Susd6, Enox1, Ttpa, Arrdc3, A130004G07RIK, Cebpb, Coq10b, Zfp946, Bhlhe22, H3c15, Qser1, Zfp458, Eda2r, Vps37c, Trim43a, Gdf15, Prex2, Slc35d3,
Trappc8, Hoxd1, Lrif1, Csgalnact2, B230117O15Rik, Tgfbi, Gbe1, Acyp2, Zfp423, Epc2, Cdc14a, BC147527, Sh3bgrl, Gm11627, Lpar4, Zfp280c, B230334L07Rik, Yaf2, Meis2, Unkl, Tes3-ps, Serpinh1, GM20034, Msl3, Dtwd2,
D630023F18Rik, Hhip, Uprt, Prkaa1, Itprid2, Hspa1b, Eif1ad8, AA407881, Lrrc28, Sec24d, Cep290, Samtor, Pcdh8, Smarca1, Tsc22d3, Fbp2, Tex30, Sord, Thbs1, Slc35e2, LOC100504952, Ccno, Sco1, Atf3, Gtf2h1,
Ccdc158, Thap2, Atp1a4, GM11237, Pdgfc, A630072M18Rik, Ca2, Lamp2, Ms4a4d, Gadd45a, Gm16386, Slc33a1, Dglucy, Dck, Elovl4, Bcor, Zfyve16, Igfbp3, Cdkn2aip, D1Ertd448e, Aard, Zfp160, Meioc, Msantd5f10, Trh,
Vnn1, Kdm4c, Gclm, 2310043M15Rik, H4c1, Bpnt1, 6330417A16Rik, Ska3, Herpud1, Zfp119b, Ptbp2, Fbp1, Slc27a2, Lig4, Zbtb41, Sycp1, Slc35a5, Eea1, Pramel38, Qsox2, Lipo1, H2bc23, Dusp9, Fam72a, Stag2,
Ptgs2, Selenok, Cth, D10Ertd761e, Zfp352, Lin7c, Phlda2, B430203I24Rik, Slc35f5, Rnf111, Btbd19, Atf1, Hmgcll1, Gm8267, Hspa1a, P2rx7, Ptp4a1, 2810047C21Rik1, Cul3, Xkr6, Rbl2, Spic, Tent2, Id3, Caps2,
Calcoco2, Gin1, Tnfaip6, Rragc, Fundc1, Neto2, Serinc1, Ccn4, Cpeb4, Gt(ROSA)26Sor, Dmrta2, Sall3, Dennd4c, Tcstv3, Pdia4, Itfg1, Fam76b, Casp7, Kbtbd7, LOC100503146, Id2, Mob4, Sycp3, LOC100504837, Efcab7,
Stmn3, Pabir2, Psmc6, 9530057J20Rik, Hmox1, Rsph4a, Ftx, Hspa13, Cog3, Lhx2, Scube3, Alkbh1, AA415038, H2bc4, Pou4f2, Ikzf5, Slc25a16, Aqp3, Gm17066, Bcl10, 2210409E12Rik, Rnd3, Hsph1, Lrch2, Zik1,
Tex12, Pkd2, Spopl, Ebf1, Manea, Slc72a1, Zfand2a, Pof1b, Zbtb37, Psd2, LOC102633824, Zfp709, Mir22hg, Gabra1, Cpeb2, LOC624295, Tmem128, Porcn, Chac1, Trim23, Dpy19l4, Eprn, Nap1l2, 4921524J17Rik, Tmem47,
Dock10, Gpat3, Cidea, LOC664787, BC010981, Fbxo8, Nbea, Pwwp3b, Zbtb35, Vgll3, Kctd9, Gopc, Lats1, Cep170, Fnip1, Taf4, Zfp74, Tmem161b, Pdha2, Hmgn3, Dpp7, Gap43, Efr3b, 9130009I01Rik, Mtmr6,
Klhl42, Stk26, A330106F07Rik, Zfp781b, Med4, Hormad1, Ebag9, Spink1, Sox17, Gata3, Srgn, Clk4, 9330118A15Rik, Zfp867, H3c14, Zfp560, Id1, Serp1, Zc3h12c, Vps50, Zfp869, Rbm46, Arg2, 5530601H04Rik, C78760,
Vma22, Selenos, Ccne2, Tm6sf2, Smarcad1, Lonrf3, Slc35b3, Chm, Lysmd3, 9030425P06Rik, 4930503L19Rik, Klhl7, Rapgef2, Zfp654, Zic2, Rchy1, Umad1, Armcx3, Odf2l, Tasor, Efnb2, Ephx2, Plk3, Plekha3, Otud6b,
Cnot6, Mob1b, Ccp110, Dnajb9, Armcx1, Bmi1, Fst, Rnf227, 5530402H23Rik, Myc, Spz1, Tmem68, Hace1, Ccn2, C030034E14Rik, Zfp326, D430033H22Rik, Cd38, Dcc, H4c2, Hycc1, 2010315B03Rik, Zfp758, Chic1, Tacr3,
Dr1, Ccnd2, Cachd1, Zfp503, H3c7, Zzz3, AW549877, Spx, Ly96, Gk5, Foxg1, Coch, Pip4p2, 5730458M16Rik, Pramel7, Arhgef26, AI464196, Ythdc2, Mex3b, Ccnb1ip1

Down-regulated or lower (205):
1110006E14RIK, 1700018B24Rik, 2410003I16Rik, 2700049A03Rik, A2m, AA386476, Acaa1b, Acot1, Aire, Aldh5a1, Aldoc, Anapc2, Ankrd52, Ano9, Anp32a, Hap1, Apobec3, Apoc1, Atg10, Atp5me, Bacc1, Baz2a, BC046401, BC068157, Bcl3,
Bmp4, Bnip3, Bst2, C80425, Cadm4, Calb2, Capn2, Cbln1, Cbr3, Ccdc172, Cdkn2a, Ceacam20, Celf5, Chrnb1, Cisd3, Cldn4, Cldn7, Cln6, Clybl, Cmtm6, Cnn2, Coasy, Cox6b2, Crabp1, Crip1,
Crxos, Cyct, D4Ertd298e, Ddah1, Ddah2, Dhcr7, Efhc1, Egln1, Egln3, Ell3, Eomes, Eras, Etv4, Fabp5, Fam111a, Fam25a, Fblim1, Fbxo2, Fgg, Fkbp1b, Flna, Flot1, Fus, Fxyd6, Galk1,
Gatd3a, Gjb3, Gjb5, Gldc, Gls2, GM3601, Gm5526, Gng3, Gpat2, Gpx2, Gramd1a, Grb7, Grtp1, Gstk1, Gstm5, Gtsf1, Gtsf1l, Hk1, Hk2, Hsd17b8, Ier3, Ifitm3, Ifrd2, Ift140, Igsf21,
Igtp, Irag2, Irgm2, Khdc3, Klk1, Klk8, Kpna4, Krt18, Ldhb, Ldhc, Liph, LOC100504676, Loxl2, Lrrc31, Lrrc75a, Ly6a, Ly6g6e, Mapk13, Meg3, Mirg, Misp3, Mmp2, Mob3a, Mov10l1, Mt4,
Mtmr7, Myadm, Myh3, Myl6, Myl7, Myo1c, Myo1g, N4bp3, Ndrg2, Ndufaf7, Nek3, Nlrp4f, Oas1c, Pagr1a, Pakap, Pdk1, Pfkp, Pim1, Pkd2l1, Pkm, Pla2g5, Plekha2, Plin3, Pmvk, Pold2,
Polr1has, Ppm1j, Ppm1m, Ppp1r14a, Ppp1r14d, Praf2, Prelid2, Prx, Prxl2b, Pttg1, Pycr1, Pygl, Rhox13, Rian, Rnaseh2c, Rras, Rtkn2, Sbk1, Sdc4, Sfxn2, Sh3bp1, Slc16a3, Slc39a4, Smarcd3, Snap47,
Snhg11, Snhg3, Acat2, Spink10, St6galnac6, Stap2, Susd2, Susd4, Syce3, Tdrd12, Tecr, Tex15, Tgm2, Timm8a2, Tjp3, Tm6sf1, Tm7sf2, Tmem40, Tnfaip8, Tpi1, Trf, Ttc29, Tubb2a-ps2, Tubb2b, Vwf,
Wfdc2, Wscd2, Xaf1, Xlr4c, Zfp322a
